# CPC006 A375 24H-BRD-A18763547-10.0

Organism: Homo sapiens
Source: Enrichr library LINCS L1000 Chem Pert
Set type: genes differentially expressed after treatment with a drug or compound
Resource: https://clue.io/

Up-regulated or higher (164):
ALG12 TALDO1 ENDOU RPL28 ARHGAP28 TM4SF4 ZNF329 CCDC144A CPD MARS1 ATP1B1 TXNRD1 ARHGAP12 TBC1D1 PRPF18 ASAP2 HUNK BTF3P11 MAP2K3 DICER1 RTN3 DOCK6 KLHL27 DDX18 ADCYAP1
KCND3 TCP11L1 C5 ACD AGO2 HSD17B11 ZNF148 ABCA5 MAGOHB HEMK1 NOTCH1 AK2 PPP1R12B TRAM2 PPFIBP2 RPAIN KCNN4 ATOSB CDHR1 TCTN1 AP1S1 DDX31 GRM7 UBQLN2 MLEC
GTF2H2B PLPBP DNMT1 THY1 DLGAP4 EI24 SMC1A ARID5B EXOSC4 PPFIBP1 ARHGEF3 LAP3 PATJ APOE MAP3K7 PAX4 SIGLEC8 ALDH3A2 DTNA MTCL1 NPM3 ABR AKR1C2 EPN2 XK
PLCE1 FSCN1 PCNA TAF4 ITGA7 FBXO9 NPM1 RASGRP2 NR0B2 ATP2C1 GATA1 EDEM2 CYP2E1 EDEM3 FOXC2 UBAP2L HMGA2 NCR3 UBR7 ALMS1 PLSCR2 PROM1 TANC2 FSD1 HLF
ALDH1L1 TCF21 NPR1 PRKAG2 CACNB2 NPRL3 UTP25 CHAC1 PPP3R1 HUS1 TAOK2 PTK2B SFRP1 OAT ZNF512B LDLRAP1 MT1G ITGA8 CEP76 CCDC30 DNMT3L DTL ABI2 PGGT1B SASH3
GAPDH RNF19B LSM14A FAM53C DENND5B YME1L1 UNC93B1 ECPAS CDH3 TAX1BP1 ANGPT2 BRD3OS DAPK1 TGFB2 CRBN CBLL1 ITGB1BP1 CAV2 SLC29A1 PIH1D1 HAVCR1 CLIP1 WSB1 ASRGL1 SYK
CCL25 CCND1 HACL2 IGHM ENTREP3 MAPRE3 RELB IPPK ALG8 WASHC3 GRIK1 NR3C1 NR0B1 HSPA1L

Down-regulated or lower (253):
ABCD1 ABHD2 ABHD5 ACOT13 ACOT7 ACSBG1 ACTB ACTR5 ADAM3A ADAM5 ADAMTS2 ADCY1 ADCY2 ADD3 ADGRB3 ADGRE3 ADRB2 AGGF1 AKR1C1 ALAD ALOX12 ALOX12B AMD1 AMH ANKHD1
ANO2 ANXA3 ANXA5 AOAH AP1M2 AP4S1 APAF1 APC2 APP APPBP2 ARF1 ARHGAP25 ARHGAP26 ARHGEF2 ARIH2 ARL1 ARL2 ARMCX5 ARRB2 ARSB ARSL ASB1 ASIC2 ASNS ASS1
ASTN1 ATF7IP ATP2C1 ATP5MG ATP5MJ ATP6V1B1 ATP6V1D ATP8B4 ATXN7L1 B4GALT7 BABAM2 BACH1 BCAT1 BCL6 BID BLCAP C19orf53 C2 C22orf31 CABP1 CACNA2D1 CACNB1 CALCRL CALR CAPNS1
CAPRIN1 CASKIN2 CASP7 CCL22 CCR10 CD47 CDC14A CDC16 CDC25A CDH18 CDKL5 CEBPE CES3 CETP CHRNA4 CHST3 CIAO3 CLEC5A CLIC3 CLTCL1 CNOT4 CNTLN COL10A1 COL4A6 COL5A1
COPE CPNE6 CPS1 CRB1 CREBBP CREBZF CRISP3 CRK CRYAB CSGALNACT2 CTNNA1 CTTN CXCR3 CYP19A1 CYP1A1 CYP2C9 DAXX DBN1 DCAKD DDOST DEGS1 DENND5A DHRS2 DHRS7B DHX34
DLD DLK2 DLX4 DOT1L DSCC1 DUSP3 DYNLL1 DYRK1B EED EGFR EIF3H EIF4EBP1 EIF5A2 ELMO1 ESRRA ETV5 EVA1B FAM215A FBXW4P1 FDPS FERMT2 FEZ2 FGFR1 FGFR2 FH
FLAD1 FLJ11292 FLOT1 FN1 FOLH1 FRAT1 FRAT2 FUBP1 FUT2 FUT9 FXR1 FXR2 FXYD3 GAB2 GABPB1 GABRG2 GARNL3 GARS1 GATA3 GCAT GFI1B GGTLC2 GK GMIP GML
GMPR2 GNAS GNB3 GNPTAB GOLGA7 GPLD1 GPX7 GRAMD1C GRK3 GTF2A1 GTF2H5 GTPBP4 GUCY1A2 H2AC8 H2AZ2 H2BC9 HAMP HCN2 HIF1AN HLA-DMA HMGCS1 HOXC4 HROB IKBKE IL1B
INPP1 IQGAP1 JMJD6 KHDC4 KIFBP LAGE3 LINC00574 LINC01558 LRRC41 LSR LYRM1 MAPKAPK5 MRM2 MYL9 NENF NIBAN1 NOP14-AS1 NTRK2 OXCT1 PAFAH1B3 PIGB PIP4K2B PLEKHJ1 POP4 POU4F3
PPIG PPP1R13B PTK2 PTPN1 PTPRC PUF60 RPL23AP7 RPL39L RPN1 RTL10 SACK1E SATB1 SCAND1 SHC1 SLC2A6 SLC37A4 SMC4 STAT5B TARBP1 TEDC2 TGFBR2 TIMM17B TOR1A TRAM2 TXNL4B
UBE2A WASF3 ZC2HC1C
